AB-63-HD20_0.1uM
Homo sapiens, Harmonizome dataset NIBR DRUG-seq U2OS MoA Box Gene Expression Profiles

Dose=0.1uM, Milrinone, Phosphodiesterase III Inhibitors targeting PDE3A, PDE3B, ENPP3 (Novartis, 4197)

Link: https://pubchem.ncbi.nlm.nih.gov/compound/4197
Set type: drug perturbation
Association: gene-drug perturbation associations by differential expression of gene following drug perturbation
Measurement: gene expression by RNA-seq

Increased expression (25):
- RPS14 (ribosomal protein S14)
- MYL6 (myosin light chain 6)
- ATOX1 (antioxidant 1 copper chaperone)
- COX8A (cytochrome c oxidase subunit 8A)
- PHPT1 (phosphohistidine phosphatase 1)
- RPL18 (ribosomal protein L18)
- MTLN (mitoregulin)
- DTYMK (deoxythymidylate kinase)
- RPL18A (ribosomal protein L18a)
- NDUFA9 (NADH:ubiquinone oxidoreductase subunit A9)
- RPS5 (ribosomal protein S5)
- RPS29 (ribosomal protein S29)
- RPLP1 (ribosomal protein lateral stalk subunit P1)
- SNRPB (small nuclear ribonucleoprotein polypeptides B and B1)
- MAGED1 (MAGE family member D1)
- BLVRB (biliverdin reductase B)
- RPS15 (ribosomal protein S15)
- LSM7 (LSM7 homolog, U6 small nuclear RNA and mRNA degradation associated)
- CCT7 (chaperonin containing TCP1 subunit 7)
- NDUFB10 (NADH:ubiquinone oxidoreductase subunit B10)
- EIF5AL1 (eukaryotic translation initiation factor 5A like 1)
- RPL36 (ribosomal protein L36)
- LGALS1 (galectin 1)
- TMEM109 (transmembrane protein 109)
- TNNT1 (troponin T1, slow skeletal type)

Decreased expression (1):
C1GALT1
